MK-8353_J82
Homo sapiens, Harmonizome dataset Tahoe Therapeutics Tahoe 100M Perturbation Atlas

MK-8353 perturbation in J82 cell line (Tahoe Therapeutics)

Set type: drug perturbation
Association: gene-drug perturbation associations by differential expression of gene following drug perturbation
Measurement: gene expression by RNA-seq

Increased expression (100):
PLOD2 HSP90AA1 IGFBP3 HSP90AB1 TRIO DST ENO1 ASPH POTEF AHNAK B2M NAV2 PDIA3 PABPC1 SET HSPD1 TPM3 KTN1 ASAP1 ERBIN SLIT2 STAT1 EIF4G2 ZSWIM6 PTK2
FNDC3B IMMP2L TEAD1 MBNL1 GLS2 NPM1 DLG1 CENPF GBE1 HSPH1 TXNRD1 LAMC1 LPP TLE4 DIAPH3 PRKDC YWHAZ FHIT ANXA1 PARP14 PKM DTNA SEMA5A DNAJA1 PTPRG
MSN RIGI ABCA1 CALD1 UBE2E2 PDLIM5 UBA6 INTS6 UACA GOLGB1 MBNL2 SYNE2 PRELID2 KPNA4 CRIM1 PTPN14 KRT7 SMYD3 BBX TOP2A PPP1R15A MAP1B ATXN1 LDHA RUNX1
CCT5 HIVEP2 PICALM EIF4G3 CDK6 SDK1 RNF213 EGFR AKT3 FAM107B TPM1 IL6ST NALF1 FNIP1 ANO6 DEK CTNNA1 RPS6 LRMDA EIF2AK2 MYH9 VCL NAV1 PLSCR1 PTPRM

Decreased expression (100):
- HLA-B (major histocompatibility complex, class I, B)
- HSPA5 (heat shock protein family A (Hsp70) member 5)
- FTL (ferritin light chain)
- FN1 (fibronectin 1)
- NAMPT (nicotinamide phosphoribosyltransferase)
- SEC61A1 (SEC61 translocon subunit alpha 1)
- HLA-C (major histocompatibility complex, class I, C)
- MT2A (metallothionein 2A)
- MT1X (metallothionein 1X)
- PHLDB2 (pleckstrin homology like domain family B member 2)
- TPT1 (tumor protein, translationally-controlled 1)
- TMSB10 (thymosin beta 10)
- CTSD (cathepsin D)
- GLIS3 (GLIS family zinc finger 3)
- LOC112694756 (uncharaterized LOC112694756)
- CXCL8 (C-X-C motif chemokine ligand 8)
- ARFGEF2 (ARF guanine nucleotide exchange factor 2)
- SENP5 (SUMO specific peptidase 5)
- SCFD2 (sec1 family domain containing 2)
- NDRG1 (N-myc downstream regulated 1)
- ARF1 (ARF GTPase 1)
- HSP90B1 (heat shock protein 90 beta family member 1)
- SLC25A36 (solute carrier family 25 member 36)
- ARF4 (ARF GTPase 4)
- TMEM263 (transmembrane protein 263)
- GNAS (GNAS complex locus)
- TAF1D (TATA-box binding protein associated factor, RNA polymerase I subunit D)
- MARCHF6 (membrane associated ring-CH-type finger 6)
- MON2 (MON2 regulator of endosome-to-Golgi trafficking)
- OSMR (oncostatin M receptor)
- PTPRF (protein tyrosine phosphatase receptor type F)
- FLNA (filamin A)
- WSB1 (WD repeat and SOCS box containing 1)
- PALM2AKAP2 (PALM2 and AKAP2 fusion)
- ELL2 (elongation factor for RNA polymerase II 2)
- EGR1 (early growth response 1)
- ZXDC (ZXD family zinc finger C)
- CDK17 (cyclin dependent kinase 17)
- PRRC2B (proline rich coiled-coil 2B)
- HLA-A (major histocompatibility complex, class I, A)
- RPLP2 (ribosomal protein lateral stalk subunit P2)
- CEP95 (centrosomal protein 95)
- B4GALT5 (beta-1,4-galactosyltransferase 5)
- KLF7 (KLF transcription factor 7)
- S100A6 (S100 calcium binding protein A6)
- GOLGA3 (golgin A3)
- CELF1 (CUGBP Elav-like family member 1)
- GOLT1B (golgi transport 1B)
- WDR45B (WD repeat domain 45B)
- FLNB (filamin B)
- ATP13A3 (ATPase 13A3)
- TMEM41B (transmembrane protein 41B)
- SCD (stearoyl-CoA desaturase)
- TTC3 (tetratricopeptide repeat domain 3)
- LOX (lysyl oxidase)
- SEC31A (SEC31 homolog A, COPII component)
- ANKRD10 (ankyrin repeat domain 10)
- CALU (calumenin)
- H1-0 (H1.0 linker histone)
- RALY (RALY heterogeneous nuclear ribonucleoprotein)
- PTMA (prothymosin alpha)
- NFKBIZ (NFKB inhibitor zeta)
- SRP54 (signal recognition particle 54)
- BLZF1 (basic leucine zipper nuclear factor 1)
- SLC25A37 (solute carrier family 25 member 37)
- UFM1 (ubiquitin fold modifier 1)
- EIF1 (eukaryotic translation initiation factor 1)
- SMAP1 (small ArfGAP 1)
- COPB1 (coat protein complex I subunit beta 1)
- EDF1 (endothelial differentiation related factor 1)
- TUBB (tubulin beta class I)
- SEC22B (SEC22 homolog B, vesicle trafficking protein)
- PIK3C2A (phosphatidylinositol-4-phosphate 3-kinase catalytic subunit type 2 alpha)
- TMEM39A (transmembrane protein 39A)
- RBM25 (RNA binding motif protein 25)
- COL5A1 (collagen type V alpha 1 chain)
- HYCC2 (hyccin PI4KA lipid kinase complex subunit 2)
- POSTN (periostin)
- RPS6KC1 (ribosomal protein S6 kinase C1)
- BASP1 (brain abundant membrane attached signal protein 1)
- ACTN4 (actinin alpha 4)
- RPS21 (ribosomal protein S21)
- ARL6IP1 (ARL6 interacting reticulophagy regulator 1)
- HM13 (histocompatibility minor 13)
- IFI6 (interferon alpha inducible protein 6)
- CAVIN1 (caveolae associated protein 1)
- ZBTB35 (zinc finger and BTB domain containing 35)
- GNAI2 (G protein subunit alpha i2)
- IER3 (immediate early response 3)
- CEBPB (CCAAT enhancer binding protein beta)
- ICAM1 (intercellular adhesion molecule 1)
- ZFR (zinc finger RNA binding protein)
- GOSR1 (golgi SNAP receptor complex member 1)
- RPL26 (ribosomal protein L26)
- PJA2 (praja ring finger ubiquitin ligase 2)
- RPL35A (ribosomal protein L35a)
- DNTTIP1 (deoxynucleotidyltransferase terminal interacting protein 1)
- GPR107 (G protein-coupled receptor 107)
- FRMD4A (FERM domain containing 4A)
- NDFIP1 (Nedd4 family interacting protein 1)
